# GSE229978_4_v_7_morphine_mouse

Organism: Mus musculus (genes given as human orthologs)
Source: Harmonizome dataset RummaGEO Drug Perturbation Signatures
Set type: drug perturbation
Association: gene-drug perturbation associations by differential expression of gene following drug perturbation
Measurement: gene expression by RNA-seq

h2o saline nucleus accumbens (brain) bulk normal microbiome vs gf saline nucleus accumbens (brain) bulk microbiome (RummaGEO, )

Increased expression (253):
ADIPOR2, ADRA1D, AGFG1, AP1G1, ARFGEF1, ARHGAP31, ARID5A, ARID5B, ARL5B, ARRDC3, ASCC3, ATAD2B, ATE1, ATG2B, ATM, ATP11A, ATP7B, ATXN7, AVL9, BAZ1A, BIRC6, CAMK1G, CAND1, CASP8AP2, CBL,
CCAR1, CCNT1, CEP170, CEP350, CERS6, CHD6, CHML, CLDN1, CLOCK, CMTM4, COL25A1, COQ10B, CPM, CPSF6, CREB1, CREB3L2, CREBL2, CREBRF, CRKL, CSMD3, CSTF2, CYP19A1, DEFB129, DENND5B, DHX15,
DMD, DMXL1, DMXL2, DNAJB4, DNAJC3, DOCK11, DOP1A, DUSP4, DYNC2H1, DZANK1, ECPAS, EDEM3, ELMOD2, EMILIN2, EPHA6, ERBB4, F13A1, FAM135B, FAM13B, FAM167A, FAM91A1, FASTKD5, FBXL5, FBXO33, FNDC3A,
FOSL2, FRYL, FSD1L, FXR1, FZD4, GCKR, GNA13, GPR132, GPT2, GSPT1, GTF3C3, HELZ, HIF3A, HOOK3, HSF2, HSP90B1, HSPA4L, HSPA5, HYCC2, IGSF9B, IL1RAP, IMMP1L, INTS8, IPO8, IRS2,
JMJD1C, KBTBD2, KCNN2, KHSRP, KLF12, KLF15, KLHL11, KMT2C, LARS2, LCOR, LNPEP, LONRF2, LONRF3, LPIN1, LRRC1, LUC7L, MAP3K19, MAP3K6, MAPK6, MARF1, MAT2A, MDN1, MLEC, MON2, MS4A7,
MTMR2, MYCBP2, MYO9A, NDE1, NEXMIF, NFE2L2, NKAIN3, NOCT, NSD2, NSD3, NTRK3, NUFIP2, NUP98, OBI1, OGFOD1, OGT, ORMDL1, PAK3, PAK5, PAPOLA, PARD3, PDE4D, PDIA4, PDK4, PGAP1,
PHC3, PHF8, PLEKHF1, PLIN4, PPP2R1B, PRP4K, PTCH1, RALGAPA1, RALGPS1, RANBP2, RASD1, RB1, RB1CC1, RBFOX2, RC3H1, RCOR1, RERE, RFX7, RICTOR, RIF1, RIN2, RNFT1, RPGRIP1L, RSBN1, SACS,
SCAI, SFPQ, SGCD, SGK1, SIK2, SIKE1, SKIC3, SLC12A6, SLC26A1, SLC5A3, SLC9A7, SLF2, SMARCAD1, SMG1, SMIM3, SNX14, SON, SRSF10, SSH2, SYT14, TAF1, TAF2, TASOR2, TBC1D4, TCIM,
TEAD1, TEX10, TGS1, TINAGL1, TIPARP, TJP1, TLR4, TLR7, TMEM60, TMOD2, TMTC3, TNKS, TNPO1, TNRC6A, TRA2A, TRIP11, TRIP12, TSC22D3, TTC3, TUBGCP4, TULP4, TXNIP, UBA6, UBE4A, UBN2,
UBR1, UHRF2, USP34, USP48, USP53, USP9X, VCL, VCPIP1, VPS13C, VPS54, WAC, WNK3, XPO7, YTHDC1, ZBTB1, ZBTB11, ZBTB16, ZBTB37, ZC3H15, ZDBF2, ZKSCAN8, ZNF207, ZNF280D, ZNF322, ZNF605,
ZNF638, ZNF655, ZSCAN26

Decreased expression (96):
PYM1, B3GALT4, FASTK, CENPB, SDR39U1, UBXN1, CIRBP, ATP5ME, HNRNPDL, PTCH2, TMEM191C, OPALIN, NDUFB7, FCGRT, TLE5, FAM151A, PDGFRB, NDUFA13, BCKDK, VTN, COQ7, R3HCC1, FDX2, FZD6, MAGEH1,
SH3GLB2, ZNF575, PLTP, GALK1, DTX3, CILP2, BSG, TIMM13, CNPY3, CDC42EP1, MSX2, RPP25, TAB1, RPL36, REEP2, FNDC10, EDF1, NINJ1, DENR, METRN, BDH1, EPHA8, ALOX12, TNFSF10, NKX2-3,
MFGE8, MCAM, SLC22A8, CRLF2, SLC35F2, PCDHGC4, LORICRIN, MDP1, NUBP1, NINL, B3GALT6, EGFL7, SOX12, MICAL1, NDUFAF3, LMTK3, PRKAB1, PLEKHO2, H1-0, S100A1, APCDD1, HSPB3, HNRNPL, SEPHS2, IGFBP7,
RPL38, MPND, CCDC107, TCEAL3, MYH7B, OLFML3, FGFBP3, UPF3A, RNF112, HAGHL, IGSF8, SDHAF1, FAM181A, LRRC4B, MATK, ZNRD2, H2AJ, CD248, CLDN5, SCAND1, GTF2IRD1

Study: GSE229978
Link: https://rummageo.com/term-search?q=GSE229978
